Organism: Homo sapiens
Source: Harmonizome dataset Carcinogenome Chemical Perturbation Carcinogenicity Signatures
Set type: small molecule perturbation
Association: gene-small molecule perturbation associations by differential expression of gene following small molecule perturbation
Measurement: gene expression by L1000 assay

Increased expression (31):
- UBQLN2 (ubiquilin 2)
- NOTCH1 (notch receptor 1)
- PPARG (peroxisome proliferator activated receptor gamma)
- HERC6 (HECT and RLD domain containing E3 ubiquitin protein ligase family member 6)
- TIAM1 (TIAM Rac1 associated GEF 1)
- MAP7 (microtubule associated protein 7)
- GSTZ1 (glutathione S-transferase zeta 1)
- MYLK (myosin light chain kinase)
- INPP4B (inositol polyphosphate-4-phosphatase type II B)
- NOSIP (nitric oxide synthase interacting protein)
- ATP11B (ATPase phospholipid transporting 11B (putative))
- BZW2 (basic leucine zipper and W2 domains 2)
- CHN1 (chimerin 1)
- PACSIN3 (protein kinase C and casein kinase substrate in neurons 3)
- NUDT9 (nudix hydrolase 9)
- MAST2 (microtubule associated serine/threonine kinase 2)
- ADRB2 (adrenoceptor beta 2)
- SLC27A3 (solute carrier family 27 member 3)
- E2F2 (E2F transcription factor 2)
- PRR15L (proline rich 15 like)
- DCUN1D4 (defective in cullin neddylation 1 domain containing 4)
- RAB21 (RAB21, member RAS oncogene family)
- JADE2 (jade family PHD finger 2)
- PMM2 (phosphomannomutase 2)
- TAB2 (TGF-beta activated kinase 1 (MAP3K7) binding protein 2)
- CXCL2 (C-X-C motif chemokine ligand 2)
- BRCA1 (BRCA1 DNA repair associated)
- EIF3G (eukaryotic translation initiation factor 3 subunit G)
- CCNF (cyclin F)
- GATA2 (GATA binding protein 2)
- HDAC5 (histone deacetylase 5)

Decreased expression (25):
CCNB2 CNDP2 TRIB3 ST6GALNAC2 TLR4 TLE1 ITGAE LDHD ITFG1 CCDC86 FAIM TES FGFR4 FDFT1 ALDH7A1 PCCB HMGCS1 FASTKD5 EGF C2CD5 NUP85 TCTN1 FBXL12 ZNF586 ASAH1

Gene list: CRCGN014_HEPG2_24H:L15
urea 42.0 um perturbation at 24 h in HEPG2 (Carcinogenome)
